# Omeprazole (sodium)_NCI-H2347

Organism: Homo sapiens
Source: Harmonizome dataset Tahoe Therapeutics Tahoe 100M Perturbation Atlas
Set type: drug perturbation
Association: gene-drug perturbation associations by differential expression of gene following drug perturbation
Measurement: gene expression by RNA-seq

Omeprazole (sodium) perturbation in NCI-H2347 cell line (Tahoe Therapeutics)

Increased expression (100):
- HSPA5 (heat shock protein family A (Hsp70) member 5)
- HSP90B1 (heat shock protein 90 beta family member 1)
- FN1 (fibronectin 1)
- NAMPT (nicotinamide phosphoribosyltransferase)
- ELL2 (elongation factor for RNA polymerase II 2)
- ASPH (aspartate beta-hydroxylase)
- NPM1 (nucleophosmin 1)
- ERO1A (endoplasmic reticulum oxidoreductase 1 alpha)
- NDRG1 (N-myc downstream regulated 1)
- BHLHE40 (basic helix-loop-helix family member e40)
- RNF145 (ring finger protein 145)
- MARCHF6 (membrane associated ring-CH-type finger 6)
- FAM13A (family with sequence similarity 13 member A)
- DCBLD2 (discoidin, CUB and LCCL domain containing 2)
- FNDC3B (fibronectin type III domain containing 3B)
- TSC22D2 (TSC22 domain family member 2)
- KDM3A (lysine demethylase 3A)
- ZNF292 (zinc finger protein 292)
- MAP4K5 (mitogen-activated protein kinase kinase kinase kinase 5)
- USP3 (ubiquitin specific peptidase 3)
- RAD21 (RAD21 cohesin complex component)
- UBA6 (ubiquitin like modifier activating enzyme 6)
- TFG (trafficking from ER to golgi regulator)
- CTNNB1 (catenin beta 1)
- QKI (QKI, KH domain containing RNA binding)
- DHX15 (DEAH-box helicase 15)
- ITGB1 (integrin subunit beta 1)
- PAPOLA (poly(A) polymerase alpha)
- MAL2 (mal, T cell differentiation protein 2)
- HSPA8 (heat shock protein family A (Hsp70) member 8)
- MSMO1 (methylsterol monooxygenase 1)
- HIF1A (hypoxia inducible factor 1 subunit alpha)
- FXR1 (FMR1 autosomal homolog 1)
- KMT2E (lysine methyltransferase 2E (inactive))
- DYRK1A (dual specificity tyrosine phosphorylation regulated kinase 1A)
- CDC73 (cell division cycle 73)
- CCNL1 (cyclin L1)
- HMGB2 (high mobility group box 2)
- NCKAP1 (NCK associated protein 1)
- NUP58 (nucleoporin 58)
- LAMC2 (laminin subunit gamma 2)
- RLF (RLF zinc finger)
- RYBP (RING1 and YY1 binding protein)
- SPTBN1 (spectrin beta, non-erythrocytic 1)
- MATR3 (matrin 3)
- SSBP2 (single stranded DNA binding protein 2)
- DHX9 (DExH-box helicase 9)
- ANXA5 (annexin A5)
- HNRNPDL (heterogeneous nuclear ribonucleoprotein D like)
- ECT2 (epithelial cell transforming 2)
- TBL1XR1 (TBL1X/Y related 1)
- EEF1A1 (eukaryotic translation elongation factor 1 alpha 1)
- G2E3 (G2/M-phase specific E3 ubiquitin protein ligase)
- SPAG9 (sperm associated antigen 9)
- TAF1D (TATA-box binding protein associated factor, RNA polymerase I subunit D)
- APP (amyloid beta precursor protein)
- SMG7 (SMG7 nonsense mediated mRNA decay factor)
- SUCO (SUN domain containing ossification factor)
- GARS1 (glycyl-tRNA synthetase 1)
- NFKB1 (nuclear factor kappa B subunit 1)
- PJA2 (praja ring finger ubiquitin ligase 2)
- MYH9 (myosin heavy chain 9)
- CLINT1 (clathrin interactor 1)
- NFKBIZ (NFKB inhibitor zeta)
- ERRFI1 (ERBB receptor feedback inhibitor 1)
- ANLN (anillin, actin binding protein)
- BNIP3L (BCL2 interacting protein 3 like)
- ATP13A3 (ATPase 13A3)
- SLC5A3 (solute carrier family 5 member 3)
- EEF2 (eukaryotic translation elongation factor 2)
- RAD23B (RAD23 nucleotide excision repair protein B)
- TNIP1 (TNFAIP3 interacting protein 1)
- MEF2A (myocyte enhancer factor 2A)
- IFRD1 (interferon related developmental regulator 1)
- GBE1 (1,4-alpha-glucan branching enzyme 1)
- TOP2B (DNA topoisomerase II beta)
- BZW1 (basic leucine zipper and W2 domains 1)
- NPTN (neuroplastin)
- ADAM9 (ADAM metallopeptidase domain 9)
- RRAS2 (RAS related 2)
- GNA13 (G protein subunit alpha 13)
- CAPZA2 (capping actin protein of muscle Z-line subunit alpha 2)
- PEG10 (paternally expressed 10)
- PSMD14 (proteasome 26S subunit, non-ATPase 14)
- CALM2 (calmodulin 2)
- ANXA1 (annexin A1)
- G3BP2 (G3BP stress granule assembly factor 2)
- RHEB (Ras homolog, mTORC1 binding)
- CTNNA1 (catenin alpha 1)
- DSCAM (DS cell adhesion molecule)
- CANX (calnexin)
- OSBPL9 (oxysterol binding protein like 9)
- TFRC (transferrin receptor)
- BTAF1 (B-TFIID TATA-box binding protein associated factor 1)
- CKAP5 (cytoskeleton associated protein 5)
- ATP2B1 (ATPase plasma membrane Ca2+ transporting 1)
- CDK17 (cyclin dependent kinase 17)
- LRRC1 (leucine rich repeat containing 1)
- TRA2B (transformer 2 beta homolog)
- IL6ST (interleukin 6 cytokine family signal transducer)

Decreased expression (100):
- TMSB10 (thymosin beta 10)
- FTL (ferritin light chain)
- IFI27 (interferon alpha inducible protein 27)
- POTEF (POTE ankyrin domain family member F)
- GAPDH (glyceraldehyde-3-phosphate dehydrogenase)
- HSP90AA1 (heat shock protein 90 alpha family class A member 1)
- PTMA (prothymosin alpha)
- LPP (LIM domain containing preferred translocation partner in lipoma)
- IFI6 (interferon alpha inducible protein 6)
- FBXO32 (F-box protein 32)
- RPL35A (ribosomal protein L35a)
- S100A6 (S100 calcium binding protein A6)
- KRT7 (keratin 7)
- SOX4 (SRY-box transcription factor 4)
- ISG15 (ISG15 ubiquitin like modifier)
- CSTB (cystatin B)
- EXT1 (exostosin glycosyltransferase 1)
- ACTG1 (actin gamma 1)
- HLA-B (major histocompatibility complex, class I, B)
- ITGA2 (integrin subunit alpha 2)
- IFITM3 (interferon induced transmembrane protein 3)
- HLA-A (major histocompatibility complex, class I, A)
- MDK (midkine)
- TPM4 (tropomyosin 4)
- TPT1 (tumor protein, translationally-controlled 1)
- RPLP1 (ribosomal protein lateral stalk subunit P1)
- PARP14 (poly(ADP-ribose) polymerase family member 14)
- RAB11FIP1 (RAB11 family interacting protein 1)
- LIMCH1 (LIM and calponin homology domains 1)
- IFI16 (interferon gamma inducible protein 16)
- ZFP36L1 (ZFP36 like 1 zinc finger CCCH-type)
- CCND1 (cyclin D1)
- HSPB1 (heat shock protein family B (small) member 1)
- IFITM1 (interferon induced transmembrane protein 1)
- RPS19 (ribosomal protein S19)
- LY6E (lymphocyte antigen 6 family member E)
- ERBIN (erbb2 interacting protein)
- TMSB4X (thymosin beta 4 X-linked)
- RPS13 (ribosomal protein S13)
- RPL8 (ribosomal protein L8)
- WSB1 (WD repeat and SOCS box containing 1)
- RPL23 (ribosomal protein L23)
- MAP3K13 (mitogen-activated protein kinase kinase kinase 13)
- EFNA5 (ephrin A5)
- SMURF1 (SMAD specific E3 ubiquitin protein ligase 1)
- RPS23 (ribosomal protein S23)
- RPL34 (ribosomal protein L34)
- RPLP2 (ribosomal protein lateral stalk subunit P2)
- TPI1 (triosephosphate isomerase 1)
- LMNA (lamin A/C)
- MX2 (MX dynamin like GTPase 2)
- MAP1B (microtubule associated protein 1B)
- TMEM165 (transmembrane protein 165)
- MACC1 (MET transcriptional regulator MACC1)
- IGFBP3 (insulin like growth factor binding protein 3)
- P4HA1 (prolyl 4-hydroxylase subunit alpha 1)
- ENO2 (enolase 2)
- KRT19 (keratin 19)
- ENO1 (enolase 1)
- F3 (coagulation factor III, tissue factor)
- RPS21 (ribosomal protein S21)
- S100A10 (S100 calcium binding protein A10)
- VIM (vimentin)
- RNF213 (ring finger protein 213)
- NUCKS1 (nuclear casein kinase and cyclin dependent kinase substrate 1)
- ZBTB20 (zinc finger and BTB domain containing 20)
- EIF1 (eukaryotic translation initiation factor 1)
- RPS6 (ribosomal protein S6)
- UBE2H (ubiquitin conjugating enzyme E2 H)
- RPS14 (ribosomal protein S14)
- UBC (ubiquitin C)
- RPL15 (ribosomal protein L15)
- ACBD3 (acyl-CoA binding domain containing 3)
- RPS29 (ribosomal protein S29)
- EIF2AK2 (eukaryotic translation initiation factor 2 alpha kinase 2)
- PGBD5 (piggyBac transposable element derived 5)
- RPS8 (ribosomal protein S8)
- ZSWIM6 (zinc finger SWIM-type containing 6)
- FTH1 (ferritin heavy chain 1)
- RPL9 (ribosomal protein L9)
- ARHGEF3 (Rho guanine nucleotide exchange factor 3)
- BASP1 (brain abundant membrane attached signal protein 1)
- RPS24 (ribosomal protein S24)
- RPS25 (ribosomal protein S25)
- RALGPS2 (Ral GEF with PH domain and SH3 binding motif 2)
- SAMD4A (sterile alpha motif domain containing 4A)
- RPL19 (ribosomal protein L19)
- ETV6 (ETS variant transcription factor 6)
- H3-3B (H3.3 histone B)
- MAML2 (mastermind like transcriptional coactivator 2)
- RPL37 (ribosomal protein L37)
- JUP (junction plakoglobin)
- AKAP9 (A-kinase anchoring protein 9)
- MYO6 (myosin VI)
- RAI14 (retinoic acid induced 14)
- KRT18 (keratin 18)
- LGALS3 (galectin 3)
- RPL32 (ribosomal protein L32)
- TM4SF1 (transmembrane 4 L six family member 1)
- KRT8 (keratin 8)
